Crest Nonsense Asxl1 Hom GSE120200 1
Homo sapiens, Enrichr library RNAseq Automatic GEO Signatures Human

Study: GSE120200
Set type: genes differentially expressed between conditions of a GEO RNA-seq study

Up-regulated or higher (250):
A2ML1, AASS, AC007325.2, AC007326.1, AC016577.1, ACAN, ACOT13, ACP5, ADGRG2, AGMAT, ALOX15B, ANKRD18CP, ANKRD24, ANO9, ANXA11, APOE, ARHGAP27, ARHGAP4, ARHGAP42, ARHGAP8, ARTN, ATP2A3, B3GALT5, BAIAP2L1, BEND4,
BIK, BNC2, BSPRY, BX842568.2, C1QL3, C6orf132, CACNA1B, CACNA2D1, CARMIL2, CAVIN1, CCDC186, CCDC69, CCR8, CD109, CDC16, CDCP1, CEBPZ, CGN, CKMT1A, CLU, COBL, CPXM2, CR2, CRYBG1, CTSC,
CXCL5, CYB5R2, CYP2S1, DBNDD1, DIAPH2, DNMT3B, DOCK2, DOCK9, DRC4, DTX3L, ECEL1P1, ECEL1P2, EGFL6, ELF3, ELMO3, ELOVL7, EPB41L4B, EPPK1, F11R, FA2H, FABP3, FADS3, FAM124A, FAM20A, FAR2,
FBXO2, FGD3, FGF2, FHIP1A, FHL2, FLNB, FOXO1, FTL, FXYD5, GABARAPL1, GALNT6, GIPC3, GLS2, GNPTAB, GPR143, GPR160, GRB7, GRM4, GRPR, GRTP1, GSTM5, HERC5, HLA-C, HOOK1, HOOK2,
HSPA2, IFI35, IFITM3, IL12RB2, INPP5D, ITPR3, ITSN2, KCNK6, KLF4, KLHDC7A, KLRG2, LACTB, LAMC2, LAYN, LITAF, LPAR3, LRATD2, LTF, MACC1, MALL, MAP3K5, MARVELD2, MARVELD3, MAT1A, MATK,
MCU, MICB, MMP24, MMP25, MRGPRF, MX1, MYO1E, NDUFAF7, NECAB1, NMI, NMRK2, OCLN, OPTN, PACSIN1, PARP12, PARP9, PATJ, PCDH1, PCDHAC1, PCDHB5, PFKP, PHC1, PHC1P1, PHKA2, PIK3CD,
PKP1, PLAAT3, PLAAT4, PLPP2, PLS3, PNMT, PNPLA6, POLR1D, POPDC3, PPARGC1B, PPL, PPM1B, PPP2R2B, PPP2R2C, PRAG1, PROB1, PROCR, PRODH, PROKR2, PROSER2, PRR15, PSMB8, PTCHD1, PTPRN, PYCARD,
RABGAP1L, RAMP2, RAP1GAP2, RASAL1, RASGEF1A, RBP7, RIGI, RNF125, RP11-520B13.8, RP11-701H24.9, RRAS2, SACK1G, SAMHD1, SCAMP5, SEMA4A, SEMA6A, SENP2, SERPINB9, SGK3, SH2D4A, SHFL, SIGIRR, SIRT1, SLC12A8, SLC15A3,
SLC52A3, SMARCD2, SOX15, SPEG, SPSB2, ST6GAL1, STEAP2, STEAP3, STX3, STYK1, SWAP70, SYK, SYNGR3, TAF4B, TAP1, TC2N, TCEA1, TDRD1, TDRP, TENT5B, TERF1, TJP2, TMEM191A, TMEM215, TMEM64,
TPD52, TPM1, TRABD2A, TRIB1, TRIM25, TSSC2, TTC39A, U47924.6, UGT8, UNC13A, UNC93B1, USO1, USP32, VSIG10, VWDE, XXBAC-B444P24.10, YBX3, ZBTB42, ZNF398, ZNF585A, ZNF589, ZNF613, ZNF649, ZNF860, ZNF90

Down-regulated or lower (250):
TSPAN18, GPSM2, RCBTB2, LMO3, SMAD3, ELOVL2, PCBP4, KIAA1549L, KCNC1, CBX8, CSRNP3, INPP4B, HES5, STMN2, IL17RD, SLIT2, ZNF800, APPBP2, MTSS1, FBXL14, NBPF14, FEZF2, PAX8, TMEM231, PLAGL1,
GSTM3, COMMD3, AP1M1, GRK5, PDE10A, FKBP7, SLC29A4, TPPP3, FNDC3A, ALG9, MDFIC, C6orf118, CNTN3, STK40, PRR3, MEGF9, ZNF71, EBF1, RFTN2, PCDH9, MLLT3, RFX3, AFF3, KCTD20, FZD3,
SHC3, FOXP4, UNC5C, ZEB1, ENKUR, CCND2, AC026348.1, MMRN1, HDAC6, MAP6, MARCKS, TP53BP1, EBF2, ORAI2, PCDH19, TRAPPC13P1, DMRTA1, DOCK10, NBPF15, RFX4, LIX1L, DNAI4, KCNK2, TMEM106C, ST18,
NSG2, BACE1, CXCR4, KLHDC8A, H2AZ2, NDNF, SCD5, CRB1, MAP7D1, SEMA3A, DPYSL5, DCLK2, SPA17, TMEM169, TSPAN14, FZD1, LEF1, SOX3, PIK3C2B, FAM181A, SYT11, KLF3, MEX3B, CEP41, VGLL4,
COL11A1, NKD1, EFNB3, C6orf89, BCL7A, SEPTIN11, TMEM170B, FAM181B, FRMD4B, NELL2, KIAA1549, DDAH2, SRR, WNT7B, HP1BP3, POU3F2, KLF12, BCL2, MAB21L1, ILDR2, C16orf82, ST6GAL2, MAPK11, NAB1, BMF,
RNF150, SESTD1, VASH1, GPATCH11, TNRC18, VEZF1, NDST4, NLRP1, MATCAP2, SPRY1, MARCHF5, APLP1, TASOR, APOLD1, ODF2, ADGRG1, ZNF491, ATOH8, DPY19L1, AC240274.1, SEZ6L, CUEDC1, ATP7A, IGDCC3, CHL1,
GPR161, PCDHGB6, ZBTB16, MBNL1, NIN, WNT5B, ATAT1, NEUROD1, ZIC1, METRN, BCHE, INPP5F, LNPK, ZC3H12C, ADAMTS3, TCF12, MSI1, NKX6-1, NME7, MYO16, SNX1, DCX, B3GNT5, ZNF436, DLX1,
SIMC1, USP40, CHMP3, PYGO1, SCN3A, RAB36, NBPF1, SNAP25, KIAA0408, WNT3A, NSD2, MVB12B, RB1, NCALD, GMNC, ZNF704, YAF2, NRN1, DENND6A, ZBTB20, WNT8B, CD99L2, ONECUT2, S1PR1, UHRF1,
SRGAP2C, USP3, SH3RF3, HIPK2, TTC3, TET2, RSPO1, PABPC5, FYTTD1, ABCD2, GRIK1, SMOC1, FMN2, HEG1, IDH2, AKAP6, TAGLN3, ARNT2, NLGN1, SLITRK5, KATNAL1, LRRC17, ATF2, LYRM2, ATRNL1,
ANTXR2, ZIC4, ZNF624, STMN4, SPOP, NPAS3, GALNT16, ARHGEF12, TBC1D9, GREB1, DCHS1, KLHDC8B, RING1, ADGRL4, ZNF680, CNPY1, FOXP2, CEP112, SUN2, CRB2, BMI1, AKT3, MAP1B, TIPARP, MEIS2
